# Crizotinib (hydrochloride)_HEC-1-A

Organism: Homo sapiens
Source: Harmonizome dataset Tahoe Therapeutics Tahoe 100M Perturbation Atlas
Set type: drug perturbation
Association: gene-drug perturbation associations by differential expression of gene following drug perturbation
Measurement: gene expression by RNA-seq

Crizotinib (hydrochloride) perturbation in HEC-1-A cell line (Tahoe Therapeutics)

Increased expression (100):
MYH9, FLNA, APP, HNRNPA1, PRELID2, SPTAN1, PLEC, SMAD3, VCL, HNRNPA2B1, PPP1R15A, OGA, RPS4X, TMSB4X, MACF1, ACTN4, HSPA8, RPL14, ANXA11, TJP1, NPM1, AFDN, ARGLU1, KRT18, DYNC1H1,
SCD, DDX3X, PPL, NRIP1, RPL4, AHNAK, RNF213, AHNAK2, DIAPH1, TAF15, DSPP, NUMA1, APLP2, POU5F1, PHF3, TNIP1, LASP1, CANX, RPL7, HNRNPH1, BHLHE40, RPL13A, CEP250, EIF4B, SPTBN1,
MKI67, RAD23B, MPRIP, MYL6, SPAG5, KDM6A, EEF2, SREBF2, EIF4G1, HNRNPU, SERINC1, TMTC2, ABTB2, DPP4, HIVEP2, TNFAIP2, RPL3, KDM5C, H1-4, CORO1C, SCRN1, FDPS, H1-2, MACROD2, WWOX,
TBC1D9B, CTNND1, NFE2L1, JADE2, DHRS3, HNRNPR, SEPTIN9, GYS1, BAZ1B, KDM3A, CAMTA1, PHC3, TGFBR1, PCLO, NCOR2, ABCC3, FHIP1A, ANKRD36, TAB2, ZNF608, ST13, CUL3, CHD3, HNRNPD, KAZN

Decreased expression (100):
- GAPDH (glyceraldehyde-3-phosphate dehydrogenase)
- NDRG1 (N-myc downstream regulated 1)
- MT2A (metallothionein 2A)
- HSPA5 (heat shock protein family A (Hsp70) member 5)
- TMSB10 (thymosin beta 10)
- HSP90B1 (heat shock protein 90 beta family member 1)
- POTEF (POTE ankyrin domain family member F)
- ACTG1 (actin gamma 1)
- EGR1 (early growth response 1)
- HMGA1 (high mobility group AT-hook 1)
- SIPA1L3 (signal induced proliferation associated 1 like 3)
- ZFP36L1 (ZFP36 like 1 zinc finger CCCH-type)
- FTL (ferritin light chain)
- P4HA1 (prolyl 4-hydroxylase subunit alpha 1)
- UBE2E2 (ubiquitin conjugating enzyme E2 E2)
- IGFBP3 (insulin like growth factor binding protein 3)
- DLC1 (DLC1 Rho GTPase activating protein)
- ANXA2 (annexin A2)
- ALCAM (activated leukocyte cell adhesion molecule)
- CD44 (CD44 molecule (IN blood group))
- TXNRD1 (thioredoxin reductase 1)
- EGFR (epidermal growth factor receptor)
- LIMCH1 (LIM and calponin homology domains 1)
- LDHA (lactate dehydrogenase A)
- PKM (pyruvate kinase M1/2)
- HMGA2 (high mobility group AT-hook 2)
- IARS1 (isoleucyl-tRNA synthetase 1)
- CCND1 (cyclin D1)
- GOLGA4 (golgin A4)
- MAP4 (microtubule associated protein 4)
- FNDC3B (fibronectin type III domain containing 3B)
- RUNX1 (RUNX family transcription factor 1)
- PTMA (prothymosin alpha)
- BPTF (bromodomain PHD finger transcription factor)
- KMT2E (lysine methyltransferase 2E (inactive))
- CREB5 (cAMP responsive element binding protein 5)
- GARS1 (glycyl-tRNA synthetase 1)
- TPM4 (tropomyosin 4)
- ANXA1 (annexin A1)
- SRGAP1 (SLIT-ROBO Rho GTPase activating protein 1)
- ENO1 (enolase 1)
- ERO1A (endoplasmic reticulum oxidoreductase 1 alpha)
- NUCKS1 (nuclear casein kinase and cyclin dependent kinase substrate 1)
- GPRC5A (G protein-coupled receptor class C group 5 member A)
- TTC3 (tetratricopeptide repeat domain 3)
- ITGB1 (integrin subunit beta 1)
- DCBLD2 (discoidin, CUB and LCCL domain containing 2)
- LMAN1 (lectin, mannose binding 1)
- NF1 (neurofibromin 1)
- PDIA3 (protein disulfide isomerase family A member 3)
- VMP1 (vacuole membrane protein 1)
- KRT7 (keratin 7)
- SH3KBP1 (SH3 domain containing kinase binding protein 1)
- SMC4 (structural maintenance of chromosomes 4)
- SVIL (supervillin)
- MKLN1 (muskelin 1)
- PHLDB2 (pleckstrin homology like domain family B member 2)
- B2M (beta-2-microglobulin)
- NUFIP2 (nuclear FMR1 interacting protein 2)
- FLNB (filamin B)
- TES (testin LIM domain protein)
- FOSL1 (FOS like 1, AP-1 transcription factor subunit)
- ANKHD1 (ankyrin repeat and KH domain containing 1)
- LAMA4 (laminin subunit alpha 4)
- ZCCHC7 (zinc finger CCHC-type containing 7)
- BICD1 (BICD cargo adaptor 1)
- MYADM (myeloid associated differentiation marker)
- RPL35A (ribosomal protein L35a)
- UGCG (UDP-glucose ceramide glucosyltransferase)
- SEC24D (SEC24 homolog D, COPII component)
- PTK2 (protein tyrosine kinase 2)
- VDAC1 (voltage dependent anion channel 1)
- HSPA9 (heat shock protein family A (Hsp70) member 9)
- DOCK4 (dedicator of cytokinesis 4)
- FBXL2 (F-box and leucine rich repeat protein 2)
- PFN1 (profilin 1)
- RBMS3 (RNA binding motif single stranded interacting protein 3)
- SEC24A (SEC24 homolog A, COPII component)
- CMSS1 (cms1 ribosomal small subunit homolog)
- NFKBIA (NFKB inhibitor alpha)
- RPS6 (ribosomal protein S6)
- ZNF292 (zinc finger protein 292)
- BIRC3 (baculoviral IAP repeat containing 3)
- PARD3 (par-3 family cell polarity regulator)
- TAF1D (TATA-box binding protein associated factor, RNA polymerase I subunit D)
- RACK1 (receptor for activated C kinase 1)
- DLG1 (discs large MAGUK scaffold protein 1)
- F3 (coagulation factor III, tissue factor)
- FOSB (FosB proto-oncogene, AP-1 transcription factor subunit)
- WDR45B (WD repeat domain 45B)
- IGF2BP2 (insulin like growth factor 2 mRNA binding protein 2)
- PPDPF (pancreatic progenitor cell differentiation and proliferation factor)
- FBXO11 (F-box protein 11)
- ARHGAP29 (Rho GTPase activating protein 29)
- RNF145 (ring finger protein 145)
- CALR (calreticulin)
- ECT2 (epithelial cell transforming 2)
- SEMA3C (semaphorin 3C)
- SBF2 (SET binding factor 2)
- S100A10 (S100 calcium binding protein A10)
